# Pbabe Camnk D4M 3A GSE141248 1

Organism: Mus musculus
Source: Enrichr library RNAseq Automatic GEO Signatures Mouse
Set type: genes differentially expressed between conditions of a GEO RNA-seq study

Up-regulated or higher (249):
2310022B05Rik, 2900026A02Rik, Abcg1, Adam9, Adamtsl3, Adm2, Afdn, Afg3l1, Ahdc1, Ahnak, Ak4, Ak5, Aldh18a1, Aldh1l2, Aldoa, Alg9, Ank1, Ank2, Ar, Arhgap19, Arhgap35, Arhgef10, Art3, Asns, Atf6,
Atg2b, Atp1b1, Atp2a3, AU040320, Banp, Bcat1, Bnip3, Bub1b, Cachd1, Ccdc3, Ccdc85c, Cd34, Cdh5, Cdsn, Celsr2, Cemip, Chst1, Clybl, Cmtm4, Col12a1, Col1a1, Col4a1, Col4a2, Col4a6, Col5a2,
Cpox, Crim1, Csf1, Ctdsp2, Cth, Ctxnd1, Cxcl14, Cyb561a3, Dag1, Dagla, Depdc5, Dgcr2, Dlx3, Dusp3, Dyrk2, Eef2k, Egln3, Eml2, Eno1, Ephb2, Ero1a, F11r, Fads2, Fads3, Fhl1,
Fhod3, Fkbp10, Fnbp1, Fos, Fosb, Fyn, Gabrb3, Galnt2, Gatm, Gbf1, Gcnt1, Glce, Gm4202, Gm8116, Gpam, Gpc1, Gpt2, Grhpr, Grik5, Gucy1a2, Gys1, H1f10, H6pd, Hcfc1r1, Hectd4,
Herc2, Herpud1, Hipk2, Hspa9, Htra1, Igfbp7, Igsf3, Ildr2, Iqsec1, Itpr2, Jakmip3, Kcnab2, Kif13a, Kif21b, Kirrel1, Klhl11, Klhl4, Lamc1, Large1, Ldha, Ldlr, Lgmn, Lonp1, Loxl4, Lpcat3,
Lrp3, Lrp8, Lss, Ltbp2, Ltbp4, Lyst, Fez1, Mamstr, Map1a, Map3k4, Marchf9, Mctp1, Men1, Mical1, Mn1, Mrip-ps, Mtcl2, Mthfd1l, Nacc2, Nars1, Ndrg2, Nhlrc2, Nnmt, Nol4, Nomo1,
Npcd, Npr3, Nrp2, Nsdhl, Nup210, Olfm1, Oxct1, P2rx3, P4ha1, Pacsin2, Pax6, Pcdhac2, Pcdhga10, Pcdhgc3, Pck2, Pcsk9, Pdk1, Pet117, Pfkl, Pfkp, Pgam1, Pgk1, Phgdh, Plac9, Plekha2,
Pltp, Plxna1, Pofut1, Ppm1e, Ppp1r14c, Ppp1r3e, Prodh, Prrc2b, Psat1, Psph, Tep1, Ptgfrn, Ptpn14, Ptprb, Pycr1, Rapgef2, Rassf5, Rnf150, Rras2, Rubcn, Sars1, Scd2, Sec14l1, Serpinf1, Setbp1,
Sfrp1, Sh3bp4, Sh3bp5, Shmt2, Sirpa, Slc16a3, Slc1a5, Slc35g1, Slc38a1, Slc3a2, Slc6a9, Slc7a5, Slc8a1, Snap91, Snrpn, Snx27, Sorbs3, Xdh, Sord, Sort1, Sox3, Spire2, Sqle, Srebf2, Srgap3, Stac2,
Stard8, Sulf2, Sybu, Syt13, Tdrkh, Thsd4, Tmem176a, Tpi1, Trib3, Tspan11, Tspan18, Ttc7, Tubb2b, Vegfd, Vps13a, Vps13c, Wnt5a, Wwc2, Zbed6, Zbtb7c, Zfp365, Zhx2, Zxda

Down-regulated or lower (250):
Nmnat2, Gm2244, Emx2, Rnf130, Stc1, Mmd, Mmp1a, GM9747, Areg, Rnd3, Cxcr4, Gldn, Nppb, H2-Q10, Chn1, Plat, Cytip, Rsrp1, Arhgap44, Gm3755, AI607873, Mmp9, Zfp503, Esp15, Sox2,
Igfbp3, Mlip, Mmp10, Cfh, Angptl4, Thbs2, Rnf149, Plekhn1, Sox9, Trabd2b, Spp1, Lime1, Pou2f2, Tmprss11b, Btc, Stmn2, Gnai1, Gm8113, Ap3b2, Egr1, mt-Nd2, Adcy8, mt-Nd6, Cd302, Tfap2a,
Rps6ka6, Nupr1, Nipal1, Ccl2, Gm10563, Syt7, Kctd12, 4833420G17Rik, Zfp457, Lpar6, Ccr1, Gm42718, Atg9b, Insyn2a, Scara5, Cep85, 2410002F23Rik, Fgfbp3, Rorb, Calr4, Ptgs2, Inhba, Gm42715, Glipr1, Dner,
Npnt, Epha5, Ptk7, mt-Cytb, Fgf9, Clk1, Ttll3, Ggct, Oas1b, Mgp, Gm9732, Fndc3c1, Rasgrf1, Artn, Ier2, Dtx3, Ccl5, Clk4, Pdp1, Perm1, mt-Co1, Arhgap6, Snai1, Serpinb2, Rftn1,
Clcf1, Zfp692, Clu, Ccnl2, Tinag, Arhgdib, Timp3, Ppp4r1l-ps, Unc5c, Cdh17, Cdkn2a, Lin28b, Ceacam1, Sox4, Alkbh1, Rgs5, Ltf, Gpx8, mt-Co2, Rin2, Chst11, Slc9a2, Kcnk10, 6430548M08Rik, Gm20683,
Slc16a1, Sparcl1, Plscr2, Sgip1, Ces1d, Eml5, Spry4, Cyp2j6, Hsd3b7, Ly6m, Mims2, Leng8, Xrcc3, Gm17132, Dnah10, Gpr165, Hoxd4, Pla2g7, Arrdc3, Spaca6, Pde4b, Bmal2, Vmn2r79, Il1rl1, Nlgn1,
Piezo2, Lair1, Dmtf1l, Gm21769, Zfas1, Chrna1, Cx3cl1, Coxfa4l3, Tfap2b, Scml4, Nrap, Nrcam, Ifi209, Gigyf1, 9130008F23Rik, Amy1, mt-Nd4, Ivl, Plau, Hoxb5, Sec11c, Trf, Cd33, Col1a2, Pttg1ip,
Gm45038, AC149090.1, Erdr1x, Pdrg1, mt-Nd1, Acrbp, Als2cl, Sos2, Cyp1b1, Gm16353, Stat2, Col27a1, Ifi203-ps, Phf13, Nefl, Cotl1, Ereg, Col7a1, Fap, Nrep, Dapk1, Cblb, Mcpt8, Id4, Aim2,
Slitrk6, Pdk4, Tbc1d30, Mmp3, Cecr2, Phlda1, Sucnr1, Mid1, Igflr1, Ahr, AI606181, Fxyd5, Cdkn2b, Mknk1, Nefm, Pla2g4c, Osr2, Tpm2, Tle2, Egr2, Slc2a4rg-ps, Id2, Khdc4, Lxn, Slc9a5,
Jam2, Rasa4, Dusp6, Itm2a, Krt20, Spats2l, Krt12, Rnf11, Rab15, Nup210l, Socs1, Man1a, Col6a4, Gpr149, Tiam1, Pthlh, Gsap, GM10038, Slc15a2, Msantd2, Gm18558, Snrnp48, Junb, Lce3a, Ptpn22

Study: GSE141248
